Organism: Homo sapiens
Source: Enrichr library LINCS L1000 Chem Pert Consensus Sigs
Set type: genes differentially expressed after treatment with a drug or compound
Resource: https://maayanlab.cloud/sigcom-lincs/#/Download

Up-regulated or higher (248):
ABCC5, ABHD3, ACKR1, ACSL4, ACSS3, ACTA1, ACTC1, ADAM28, ADCY2, ADCY9, ADGRG2, ADIPOQ, AEBP1, AGR2, AGT, AHNAK2, AKAP12, AKR1C1, AKR1C2, ANOS1, ANPEP, ANXA4, AOPEP, ASRGL1, ATAD2,
ATP6AP1, BANF1, BCAT1, BMP2, BMP4, BTBD3, BTK, C3, CA12, CALB1, CANT1, CARMIL1, CASP7, CCDC86, CCL20, CD1E, CD36, CDC25B, CDCA4, CDH6, CEP57, CFB, CGA, CHORDC1, CIDEC,
CILP, CKM, CLC, CNOT2, COBL, COL4A1, CPA3, CPE, CRLF1, CRYAB, CSRP2, CXCL14, CXCL5, DDX11, DEFB1, DEPTOR, DES, DLC1, DNAJB6, DNM1L, DNMT3B, DRAM1, DYRK3, E2F2, EIF4A3,
EIF5, ENO3, ETNPPL, FABP7, FCGR2B, FGFR4, FHL1, FOLR1, GALNT6, GNG11, GPNMB, GPX3, GRAMD2B, GRIA2, GSDME, HACD2, HDC, HELLS, HERC6, HOXB2, HPGDS, HPSE, HSPA8, HSPB8, HSPH1,
IFI30, IGFBP2, IGFBP5, IL1B, IL1R1, IL7R, IMPA2, INPP4B, INPP5A, IRF4, ISG20, KIF20A, KLHL41, KLK7, KRT18, KRT23, KRT8, KYNU, L1CAM, LAMA2, LAMA3, LAT2, LDOC1, LGALS3BP, LIMS1,
LOX, LOXL2, LPAR1, LPIN1, LPL, LXN, MAP3K7CL, MEOX1, MFAP5, MFHAS1, MGLL, MICB, MMD, MMP7, MSLN, MTF2, MUC16, MYH2, MYL1, MYL2, NCF4, NELL2, NHERF1, NMI, NNMT,
NPY1R, NR3C1, NRCAM, NUP85, NUSAP1, OAS3, OLFML2A, OSBPL10, OSBPL3, P2RX5, PAX8, PCNA, PDE4DIP, PDGFD, PDGFRL, PDZD2, PIGG, PLAAT3, PLAAT4, PLAU, PLIN1, PLPP1, PLTP, PLVAP, PLXNC1,
PMP22, PNMA2, POLD4, POLR2I, PPP1R1A, PRRX1, QPCT, RCBTB2, RECQL, RETREG1, RGS5, RHOH, RTP4, SAMSN1, SDC2, SEL1L3, SFRP4, SINHCAF, SLC20A1, SLC47A1, SLN, SLPI, SMPDL3A, SMYD2, SOCS1,
SORBS1, SORL1, SP3, SPINK1, SPON1, SPTAN1, STC1, STOM, STUB1, SULT1C2, SYNGR2, TAF7, TBCB, TBP, TCIM, TESC, TGFA, TGFB3, TGFBI, THBS2, TIAM1, TMEM100, TMEM158, TMEM243, TMEM45A,
TNFAIP2, TNFAIP6, TNFRSF11B, TNNC1, TNNC2, TNNT1, TPBG, TPD52, TPPP3, TPSAB1, TPSB2, TRIM14, TXNDC9, TYMS, UCP2, VWA5A, VWF, WFDC2, WT1, WWC1, YBX3, ZBED2, ZNF266

Down-regulated or lower (242):
ACAA1, ADH5, ADRB2, AFF1, AKR7A2, AKT3, ANXA2, ANXA5, AREG, ARMCX2, ARMCX3, ARMCX6, ATP6V1H, B4GALT5, BBX, BCHE, BEX4, BLNK, C2CD2, CALHM2, CAPN2, CCNB1IP1, CCND2, CD40, CDC42,
CEACAM1, CEACAM5, CEACAM6, CELSR2, CHI3L1, CHIC2, CHMP7, CLCN3, COL4A3, CPQ, CRABP1, CSDE1, CSTA, CTNND1, CTSK, CX3CL1, CXCL12, CXCL13, CXCL9, CYP39A1, CYP4B1, DCHS1, DCN, DET1, DFFB,
DIAPH2, DKK3, DLK1, DSP, DUSP5, DUSP6, DYNLT3, EGR3, EIF5A, ELP1, ENTPD6, EPB41L4B, EPHA3, EPHB2, ESRP1, EXOC1, FABP1, FAM131A, FAM162A, FEZ1, FGL2, FMO2, FN1, FRG1, FTH1,
FXR1, FXYD3, FXYD6, GALNT11, GALNT3, GATA6, GBP1, GDPD5, GJA1, GREM1, GSTA4, GZMB, HDGFL3, HEBP1, HEPH, HGSNAT, HLA-DPA1, HLF, HPF1, HSD17B2, HTATIP2, ICAM2, INTS6, IRF6, ITGAM,
JADE2, JCAD, JMJD6, JUNB, KCND3, KIF5B, KLF2, KLF4, KLF6, KLHDC8A, KLHL27, KRT13, KRT14, KRT5, KRT6A, LEFTY1, LEPR, LRRN3, LUM, LYST, MAMLD1, MAN1A2, MANSC1, MCL1, MFAP2,
MGST3, MIA3, MMP12, MOK, MT1E, MT1F, MT1G, MT1H, MT1HL1, MT1M, MT2A, MTPAP, MXRA7, MYB, NAA15, NAV2, NDN, NDUFS2, NFATC3, NR1D2, NR4A2, NR4A3, OAT, OLFM4, OXA1L,
PCGF2, PCSK1N, PDE4B, PDGFRA, PEG3, PERP, PFKL, PHLDA1, PHLDA2, PIK3C3, PIK3CD, PIP, PLA2G2A, PLEKHM1, PLEKHO1, PLSCR4, PLXNA1, PPARG, PPP3CA, PPP3CB, PRDX2, PRKAR2B, PRKD1, PSMD2, PSMD4,
PTGER4, PTPRN2, QKI, RAB25, RALA, RALGAPA1, RGN, RHOB, RHOC, RIOX2, RNF38, RPS4Y1, RXRA, S100A6, S100A7, S100A8, S100A9, SAP30, SATB2, SCARB2, SCD5, SCPEP1, SDC3, SEC23A, SEC24B,
SFN, SH3BGRL3, SH3YL1, SHB, SHTN1, SIGIRR, SLC17A6, SLC1A1, SLC6A8, SNCA, SORT1, SOX11, SPTLC2, SSR3, STAR, STK10, STX12, SYT11, TCAF1, TKTL1, TMEFF1, TMEM254, TMSB15A, TNFSF10, TNPO3,
TOX3, TP63, TRAF4, TRAPPC3, TRIB2, TSC22D2, TSPO, UBE2V2, USP13, VAMP3, VCAM1, VPS45, WLS, WSB1, YME1L1, ZFP36L2, ZFPM2

Set: Cyclocytidine
